Organism: Homo sapiens
Source: Enrichr library Sciplex Drug Perturbation Signatures 2025
Set type: genes differentially expressed after treatment with a drug or compound
Resource: https://jaspar.elixir.no/

Up-regulated or higher (498):
CANX, SLC41A2, MKNK2, CELSR2, GOLGA2, SLC25A13, CLDN4, EIF2AK3, ATF4, SCD, FAR1, SESN2, PRR14L, AMZ1, ADGRG1, ALDH1A2, B3GALNT2, STK39, DAND5, RRBP1, MAP1B, AXIN1, TTL, RUNX1, MYL12A,
RC3H2, AKAP8L, CHST15, PAWR, INSIG1, CNDP2, PARD3B, SLC39A11, ALCAM, ICA1L, NIN, FAM174B, YARS1, KAZN, UBE2R2, TGOLN2, TNFRSF1A, MAP1LC3B, AUTS2, AAK1, CPT1A, XPOT, RSL24D1, FOXO3, SLC9A1,
TRAF3IP2, ATXN1, ATP2C2, AHCYL1, PRXL2A, IER5L, SCFD2, DENND1A, TANC2, TRAPPC12, ABHD2, WARS1, NFE2L1, PRP4K, ZCCHC7, KIAA1671, OSTM1, DNASE2, WDFY2, MTUS1, SIAH2, AQR, NEDD4, DPF2, ZNF91,
MLPH, ERRFI1, UBR4, PGCKA1, EIF4EBP1, SCAMP1, ERN1, ATF7IP2, CEACAM6, SKAP2, OPHN1, BRD3, RAB11FIP1, N4BP2L2, ARRDC1, GDF15, GSN, KLHL8, USP47, DSCAM, PTPRG, MAN1A1, PLEKHA7, CLDN7, MVB12B,
KRT81, HMGCS1, NLN, AP3D1, STC2, BAG6, ACSS2, LPIN1, GALNT15, AKAP10, EPS15L1, ARID2, ANKRD11, SOX4, CMTM4, SPIRE1, GPRC5A, BLTP3A, SMURF2, BMERB1, TAMM41, RNF130, DCLK1, SPECC1, GRN,
RPS9, LDLR, LTBP1, AGPAT3, RBM47, KPNA4, DNAJC2, FOXP1, SENP6, RPS11, TRIO, TRAF3, PTPRJ, CCND3, DDX42, ZKSCAN1, ELF3, SGMS1, HECTD1, PPP2R2D, GAB2, CCSER1, TSG101, FYCO1, AGAP1,
CAMK2D, RLF, SETD5, TESK2, SLC7A5, AHNAK, GINM1, SLA2, CHD9, S100A11, SFTPA2, HIF1A, DAAM1, YLPM1, UBXN4, HOOK3, ZHX2, TSC22D2, NRCAM, FAF1, DOP1B, SNED1, IDE, HSPD1, NQO1,
NUDCD3, GPC6, OSGIN2, MTHFD1L, NIPAL2, PALS2, PPM1H, FLNA, TAOK3, SQSTM1, DHCR24, MEF2A, CERT1, ARFGEF3, ADNP, MACF1, PYGB, CLIP1, PLXND1, ETFA, UGGT2, ATP8B1, PLD3, SIX4, ACAP2,
MGLL, EIF4G3, GTF2IRD1, EIF1, ACADVL, CEACAM5, USP32, SEC16A, DYNC1H1, BCAS1, ABCC3, TRIB3, TMEM117, ERC2, PREX1, ZFP36L1, PRKAR2A, CFAP97D1, LYPD6B, MVD, CORO2A, CTCF, EXOC6B, OTUD7B, RREB1,
EVI5, RGS6, NHSL1, MMAB, NMD3, PPM1L, THBS1, CUEDC1, ZNF703, R3HDM1, STK38, GALC, TEX10, TGFB2, BRWD1, SAMD12, GOLGB1, MACROD2, TSPAN15, NAV1, CSTB, ATP2B1, NAV2, TOGARAM1, ERMP1,
THEM6, SLC7A1, AHCYL2, UGCG, GLG1, TRIM27, GPT2, SYNJ2BP, LRRFIP1, ANKRD12, PTEN, BCAS4, MSL2, NUFIP2, ZNF512B, TERF2IP, ARHGAP35, TBL1X, SERBP1, PHACTR2, FNBP1, ANXA4, PLCB1, CLEC16A, CLOCK,
HILPDA, PKP4, FUCA2, MYADM, ZBTB10, MBOAT1, SPATS2L, VAC14, RAB3GAP2, MYL6, ATG14, ANXA2, TMPRSS4, RCC2, SCRN1, TMEM178B, FLNB, SLC7A6, TUBA1C, ERI3, WWOX, RPL18, GART, UBC, NEDD9,
MXD1, WDR20, GPR37L1, DIP2B, SAMHD1, DTNA, GSE1, EIF5, SAMD4A, CDKL5, ASAP1, UST, GSK3B, KDM6A, PTPRK, PRSS8, ADCY9, SPAG9, SYTL2, ATP9A, PDE7A, USP54, EEF2K, POLR1D, TP53I11,
PCDHB16, RRP12, RNFT1, SLC3A2, FGD4, MYO1B, DHCR7, LRP10, AKR1A1, BAZ1A, GAN, ABL2, RBM6, CHST12, PPM1E, CTSD, PHGDH, DDIT4, MAPK6, CAPN9, VMP1, TRIM33, ZFYVE26, USP40, TAPBP,
SPTSSB, MAP4, PALLD, S100A14, SLC19A2, SETD7, PBX1, NR2C2, TCF12, AFTPH, HOOK2, IGFBP4, CDK13, EEIG1, ANKIB1, GFPT1, CLMN, PIK3R1, AFDN, TM9SF3, BCAS3, TNRC6C, ATP6V1H, JUND, FDPS,
IARS1, WWP1, PLXNB2, CARMIL1, CAMKMT, KIAA0513, EHMT1, RPL7L1, CDC42BPA, CCT4, RPL38, FUT8, NBPF1, DMGDH, ATP8B2, ZCCHC8, INSR, DDIT3, RNMT, FHIT, PRPF8, TRAP1, JDP2, CTBP2, PCK2,
ZNF292, POLR3C, TASOR2, STARD13, NDUFB9, SQLE, KDM2A, PCLO, THRB, RBM12B, SLC7A11, CAPN8, TRIM37, YME1L1, KLF6, ARCN1, BABAM2, USP42, GIPC1, DENND4A, RND3, FTH1, DNAJC10, EXOC4, MUC1,
KMT2C, TIMP3, KRT80, PTGFRN, INHBB, PRKCSH, TBC1D22A, NCOA3, PEDS1, RPAP2, MFHAS1, FNDC3B, LGALS3, SARS2, RILPL1, ATOSA, XIAP, SLC27A4, AKR1C2, TGFBI, PEAK1, BATF, RFX7, PRSS23, PATJ,
SPTBN1, TMEM165, ZC3HAV1, ERGIC1, PICALM, ECI1, KLHL24, WSB1, SLC38A2, TMEM131L, RB1CC1, UCP2, PHLDA3, TBX2, CERS6, RPS6KB1, SUPT3H, ZNF146, ESYT2, CUX1, SPNS1, MDM4, AARS1, UBL4A, RASAL2,
SVIL, ULK1, ATP6V0D1, PDLIM1, DNAAF5, TTC28, CCDC91, LHFPL2, MRPS35, TARBP1, TPD52, GIGYF2, MUSK, PGPEP1, SLC38A1, RASEF, RNF115, KIF3A, MARK4, HSPB1, PHF20, SEMA3B, MYOF

Down-regulated or lower (500):
AAGAB, ABCA2, ABL1, ACSL3, ACTN4, ADAMTS19, ADAR, ADGRV1, ADIPOR2, AFG2A, AGR2, AKAP13, ALMS1, ANKRD17, ANLN, ANO10, AP3B1, APBB2, APLP2, APOD, APPBP2, ARFGEF2, ARHGAP11B, ARHGEF11, ARID4A,
ARPC4-TTLL3, ASAP2, ASF1B, ASPM, ATAD2, ATL2, ATP1A4, ATP5F1E, ATP8A2, ATRAID, ATXN7L1, B4GALT1, BASP1, BAZ1B, BAZ2B, BMP7, BMPR2, BPTF, BRAF, BRCA1, BRCA2, BRI3BP, BRIP1, BSG, BTBD7,
BTRC, CABIN1, CADPS2, CALCR, CALM1, CALR, CBL, CBX5, CCND1, CCNI, CCNY, CCT2, CD2AP, CD47, CD59, CD81, CDV3, CELSR1, CEMIP2, CENPB, CENPP, CFAP44, CHD4, CHD7, CHLSN,
CLSPN, CNKSR3, CNOT1, COL18A1, COL4A5, COPE, COX4I1, COX6A1, COX6C, COX8A, CREBBP, CSDE1, CSE1L, CSTPP1, CTDSPL2, CTNNA3, CTNND2, CUL3, CXXC5, CYP1B1, CYRIB, DAG1, DCAF7, DCTN5, DDAH1,
DDX6, DENND1B, DHTKD1, DIAPH3, DIP2C, DLG5, DNMBP, DOCK1, DOCK4, DOCK9, DSTN, DYRK1A, ECE1, EIF4G1, EIF4G2, EIF5AL1, ELAPOR1, ELF2, ELOF1, ELP2, EMP2, ENO1, ENOX2, ENTREP1, EP400,
EPHA4, EPHA7, ERBB4, ESR1, EVL, EYA2, EZH2, FAF2, FAM168A, FAM193A, FANCD2, FANCI, FBXL20, FERMT2, FGF12, FMN1, FOXRED2, FRMD5, FRYL, G3BP1, GABPB2, GAPDH, GATA3, GATAD2A, GFRA1,
GLI3, GNAS, GNGT1, GORASP2, GPATCH2, GPSM2, GREB1, GREB1L, GRHL2, GSTCD, H3-3B, HCFC1, HDGF, HDGFL3, HECTD4, HECW2, HELLS, HIP1, HIVEP3, HMCN1, HMGN1, HNRNPA2B1, HNRNPUL1, HS3ST3A1, HS6ST3,
HSP90B1, HUWE1, IDH2, IFI6, IGF1R, IGFBP5, IGSF3, INPP4B, IQGAP1, ITGB4, ITGB5, ITGB6, ITM2B, ITPR2, ITPRID2, JARID2, JMJD1C, KAT6B, KBTBD2, KCNK6, KDELR2, KDM3B, KDM5A, KIF1B, KIF4A,
KNTC1, KRT19, KRT8, KTN1, KYNU, LCORL, LDLRAD4, LMBR1, LMNA, LOC112694756, LONRF2, LPP, LRBA, LRIG1, LY6E, MALRD1, MAN1A2, MAP2K4, MAP3K20, MAP3K3, MAP4K5, MAPK1IP1L, MAPT, MAST4, MASTL,
MBD5, MBNL1, MBOAT7, MBTPS1, MCCC1, MCCC2, MCM3AP, MCM7, MCM9, MED13L, MEGF9, METTL16, MGMT, MGP, MIS18BP1, MKI67, MKLN1, MLLT3, MPHOSPH8, MPP2, MRC2, MSH3, MTA3, MTDH, MTHFD1,
MTSS1, MYBL2, MYCBP2, NBEAL1, NCAM2, NCAPD2, NCAPG2, NCKAP5, NCOA2, NDUFAF6, NEBL, NFATC2, NHP2, NINJ1, NPDC1, NR2F2, NRBP1, NUCKS1, NUMA1, NUP214, OSBPL10, PABPC1, PAN3, PARD3, PARD6B,
PARP1, PCED1B, PCNT, PDIA6, PDXDC1, PDXK, PDZRN3, PERP, PHTF1, PITPNA, PITPNC1, PKM, PLIN3, PLXDC2, PMEPA1, POLE, POLK, POLR2A, POLR2L, PPM1D, PPM1G, PPP1CA, PPP2R5C, PPP3CA, PPP6R3,
PRICKLE2, PRIM2, PRKCA, PRKCI, PRKDC, PRPF6, PRR11, PRRC2B, PRRT3, PSMA7, PSPC1, PTGES2, PTP4A2, PTPN1, PTTG1IP, RAB31, RAB40C, RABGAP1L, RACK1, RAD51B, RAPGEF1, RB1, RBM14-RBM4, RDX, RERE,
RERG, RFWD3, RHOBTB3, RHOD, RIMS2, RMND1, RNASE12, RNF168, RORA, RPL10A, RPL12, RPL15, RPL30, RPL31, RPL35, RPL37A, RPL7A, RPL8, RPLP0, RPRD2, RPS12, RPS14, RPS16, RPS17, RPS19,
RPS2, RPS21, RPS3, RPS4X, RPS5, RPS6, RPS7, RPS8, RPSA, RTN4, RTN4RL1, RUSC2, S100A13, SACK1B, SAPCD2, SBNO1, SCUBE2, SDK1, SECISBP2, SECISBP2L, SEMA3C, SEPTIN11, SEPTIN7, SERPINA3, SFMBT2,
SIDT1, SIL1, SIPA1L3, SKA2, SLC12A2, SLC24A3, SLC25A43, SLC38A10, SLC39A6, SLC4A7, SLC7A2, SLTM, SMC1A, SMG6, SMIM14, SNRPD2, SPATS2, SPICE1, SPIDR, SPRED2, SPTLC2, SRGAP1, SRPK2, SRRM1, SRSF4,
SSBP2, SSBP3, SSR4, ST8SIA4, STAT1, STIL, STK24, STRN3, STT3B, SULF2, SYAP1, SYNE2, SYNGAP1, SYT12, TAB2, TAC4, TACC3, TAF3, TAOK1, TBC1D5, TBK1, TBL1XR1, TCF7L1, TEAD1, TET2,
TFF1, THSD4, TIAM1, TM9SF2, TMBIM6, TMCC1, TMEM150C, TMEM164, TMEM245, TMEM64, TMPO, TMSB4X, TMTC2, TNRC18, TOM1L2, TOP1, TPBG, TPI1, TPM3, TPT1, TPX2, TRERF1, TRIP11, TRPM7, TRPS1,
TRRAP, TTC17, TTC3, TTF1, TUBA1B, TUBB, TUBB4B, TUBD1, TUFM, TYK2, UACA, UBAC1, UBE2D2, UBE2D3, UBE2E1, UBE2E2, UBE2K, UBE4B, UBR3, UBR5, UBTF, UBXN7, UGDH, UNK, USP1,
USP15, USP34, USP8, UTRN, VAV2, VCP, VDAC1, VKORC1L1, VPS13B, VPS72, WDHD1, WRN, XPO1, XPR1, XRCC2, XRCC5, YWHAE, YWHAZ, ZDHHC20, ZFHX3, ZMYND11, ZMYND8, ZNF148, ZNF652, ZNF791

Set: MCF7 LAPATINIB 10UM 24H
